# CPC006 A549 6H-isoliquiritigenin-10.0

Organism: Homo sapiens
Source: Enrichr library LINCS L1000 Chem Pert
Set type: genes differentially expressed after treatment with a drug or compound
Resource: https://clue.io/

Up-regulated or higher (16):
HACL2 CD81 CUL5 ANKRD12 IGFBP1 C1orf115 DTNA HAVCR1 PTK2B BAX IL12A CDC45 TGFB3 ACTL7A GNL3L WASHC3

Down-regulated or lower (21):
CEACAM5, PPFIBP2, TMEM97, XBP1, CDKN2A, DNTTIP2, ILF3, ARID5B, DAXX, ADCY2, DPYD, AOX1, SYK, NUP188, CAMSAP1, LHCGR, GYG2, AURKA, ANGPT2, DIPK2B, ZNF862
